Organism: Homo sapiens
Source: Enrichr library LINCS L1000 Chem Pert
Set type: genes differentially expressed after treatment with a drug or compound
Resource: https://clue.io/

Up-regulated or higher (15):
- ADCY9 (adenylate cyclase 9)
- IMPDH1 (inosine monophosphate dehydrogenase 1)
- CEMP1 (cementum protein 1)
- EDA (ectodysplasin A)
- ALG8 (ALG8 alpha-1,3-glucosyltransferase)
- CALM1 (calmodulin 1)
- MSH6 (mutS homolog 6)
- GUF1 (GTP binding elongation factor GUF1)
- NR5A2 (nuclear receptor subfamily 5 group A member 2)
- SPAG7 (sperm associated antigen 7)
- ADH5 (alcohol dehydrogenase 5 (class III), chi polypeptide)
- CAMK2B (calcium/calmodulin dependent protein kinase II beta)
- ATP2C1 (ATPase secretory pathway Ca2+ transporting 1)
- AMACR (alpha-methylacyl-CoA racemase)
- PLS1 (plastin 1)

Down-regulated or lower (18):
CDK6 NOTCH1 CARMIL1 RFC2 HADHA C3 NOS3 KXD1 APEH BNIP3 ATP2A3 SLC19A4P SH3BP5 AMDHD2 EP400 BATF DDIT4 FKBP4

Gene list: CPC006 HT29 6H-zm 336372-102.71
